Gene set: 4-hydroxytamoxifen 500 nM GSE26298 mcf7:30
Species: Homo sapiens
Database: Enrichr library MCF7 Perturbations from GEO
Study: GSE26298
Set type: genes differentially expressed in MCF7 cells after a perturbation
Resource: http://www.ncbi.nlm.nih.gov/geo/

Up-regulated or higher (287):
ABAT, ADIPOR2, AGR2, AGR3, ANXA9, ARMCX6, ATP5F1E, ATP5MC1, ATP5MC2, ATP5MC3, ATP5ME, ATP5MF, ATP5MG, ATP5MJ, ATP5MK, ATP5PD, ATP5PF, ATP5PO, BOLA2, C14orf119, C19orf33, C1QBP, C6orf141, CA2, CD9,
CDKN3, CEP15, CIAO2A, CKS1B, CKS2, CLIC3, CMC2, COPS9, COX5B, COX6A1, COX6B1, COX6C, COX7A2, COX7B, COX7C, COX8A, COXFA4, CUTA, DAD1, DBI, DCAF6, DDR1, DDX39A, DPM1, DPY30,
DYNLL1, EBPL, ECI1, EEF1B2, EEF1G, EIF3E, EPB41L4A-AS1, ERH, EVL, FAU, FBL, FIS1, FOS, GAPDH, GAS5, GCSHP5, GFRA1, GGCT, GPX4, H2AZ1, H2BC5, H4C3, HES1, HINT1, HLA-DRB1,
HLA-DRB5, HMGN2, HMGN3, HSBP1, HSPB1, HSPE1, ID2, IER3, ISOC1, ITGAE, JTB, KPNA2, KRT19, KRTCAP2, LAMTOR4, LAMTOR5, LAPTM4A, LDHA, LGALS1, LOC100506847, LSM7, MAD2L1, MAGED1, MGST1, MICOS10,
MIF, MRPL14, MRPL33, MRPL36, MRPS21, MRPS24, MT-CO2, MT-ND3, MYC, MZT2A, NAA38, NACA, NACA4P, NBPF10, NBPF14, NBPF15, NDUFA1, NDUFA12, NDUFA13, NDUFA3, NDUFAB1, NDUFB1, NDUFB10, NDUFB11, NDUFB2,
NDUFB6, NDUFB9, NDUFC1, NEAT1, NEDD8, NHERF1, NHP2, NME1, NME1-NME2, NOP10, NOTCH2NLA, NPC2, NPM1, NPTN, OST4, OSTC, PARK7, PCLAF, PFDN4, PFDN5, PFKM, PKIB, PLOD2, PLP2, POLR2I,
POLR2J, PPA1, PPIA, PPIB, PRDX4, PRR11, PTMAP5, PTRH2, PTTG1, RAN, RASGRP1, RDH11, REEP5, ROMO1, RPA3, RPL10A, RPL11, RPL12, RPL13, RPL13A, RPL13AP6, RPL14, RPL17, RPL18, RPL18AP3,
RPL19, RPL21, RPL22, RPL22L1, RPL23, RPL23A, RPL24, RPL26, RPL27, RPL29, RPL3, RPL31, RPL32, RPL34, RPL35, RPL35A, RPL36, RPL36A, RPL36AL, RPL4, RPL6, RPL7A, RPL8, RPL9, RPLP0P6,
RPLP1, RPLP2, RPP21, RPS11, RPS12, RPS13, RPS14P3, RPS15, RPS15A, RPS16, RPS17, RPS18, RPS19, RPS20, RPS21, RPS24, RPS25, RPS26, RPS27, RPS27A, RPS29, RPS3, RPS3A, RPS5, RPS6,
RPS7, RPS9, RPSA, S100A10, S100A16, SEC11A, SEC31B, SEC61B, SEC61G, SELENOF, SEM1, SF3B5, SLC6A14, SLIRP, SMIM26, SNHG19, SNHG6, SNHG8, SNORD104, SNRPD2, SNRPF, SNRPG, SSR2, SSR4, STARD10,
SUB1, SULF2, SYPL1, TBCA, TFF1, TMEM14A, TMEM14B, TMEM14C, TMEM205, TMEM258, TMEM64, TMSB10, TOMM6, TOMM7, TPD52, TPD52L1, TPM1, TPRKB, TRMT112, TRMT5, TSPAN13, TSTD1, UBA52, UBB, UBE2C,
UBE2S, UQCR10, UQCR11, UQCRB, UQCRFS1, UQCRH, UQCRQ, UXT, VKORC1, YWHAG, ZNG1A, ZWINT

Down-regulated or lower (313):
ABCC3, ABCG2, ACSL3, ACTB, ACTG1, ACTR3, ADAR, ADNP, ADRM1, AHCYL1, AHSA1, AKR1B10, AKR1C1, AKR1C2, AKR1C3, ALDH1A3, ALDOA, AMIGO2, ANXA2, APPBP2, AQP3, ARF3, ARPC1B, ARPC2, ATIC,
ATOSA, ATP1B1, ATP5F1B, ATP6AP1, ATP6V1A, ATP6V1D, ATP9A, B2M, BAMBI, BASP1, BCAS2, BLOC1S2, BZW1, BZW2, C6orf62, CAP1, CBX1, CCND1, CCNG1, CCT2, CD24, CDH1, CDIPT, CDKN1A, CEACAM5,
CEACAM6, CEBPB, CEBPD, CFB, CFL1, CLTC, CRABP2, CSDE1, CSRP1, CSTB, CTNNB1, CYFIP1, CYP1A1, CYP1B1, DDB1, DDX27, DDX5, DEK, DHRS3, DNAJA1, DSP, DYNC1I2, ECHS1, EEF1A1, EEF1A2,
EIF3CL, EIF3H, EIF5, ENO1, EPAS1, EPCAM, EPS8, ERMP1, ETF1, ETFA, FAM110C, FLRT3, FOXA1, FTH1, FTH1P5, FTL, FTSJ3, G6PD, GALNT7, GARS1, GATA3, GCLC, GDE1, GDF15, GDI2,
GHITM, GLB1, GPI, GPRC5A, GRB2, GRN, GTF2IP1, H1-0, H3-3B, HADHB, HEATR6, HEXB, HLA-A, HLA-B, HLA-C, HLA-E, HLA-G, HMGN1, HNRNPA0, HNRNPA1, HNRNPK, HSP90AA1, HSP90AB1, HSPA1A, HSPA1B,
HSPA8, HSPD1, HSPH1, IARS1, IDH1, IFI27, IFI6, IFIT1, IFITM3, IGFBP3, IGFBP5, IRF2BPL, IRX3, ISG15, IST1, JUP, KARS1, KDM5B, KIAA1191, KRT18, KRT8, KRT80, KTN1, KYNU, LAPTM4B,
LCN2, LGALS3BP, LITAF, LOC100507328, LRP11, LUZP6, LXN, MAL2, MAPK6, MARCKS, ME1, METRNL, MGAT4B, MIR21, MKNK2, MLH1, MOAP1, MORF4, MRFAP1, MT-CO1, MT-ND2, MYD88, MYL6, MYO1B, MYO6,
NCOA3, NCOA4, NELFCD, NET1, NFKBIA, NFKBIZ, NGRN, NOL11, NONO, NOP53, NQO1, NUCKS1, NUDT19, OAZ1, P4HB, PABPC1, PABPC3, PALLD, PAPSS2, PCBP1, PDCD6IP, PDLIM1, PERP, PFN2, PGAM1,
PGD, PLEKHB2, PLK2, PMEPA1, PNRC1, PPM1D, PPM1G, PPP3CA, PRDX1, PRKAR1A, PSAP, PSMA6, PSMB10, PSMC1, PSMC2, PSMC5, PSMC6, PSMD12, PSMD2, PSMD6, PTGES3, PTGR1, PTTG1IP, RAB10, RAB1A,
RAB6A, RAC1, RAD23B, RARS1, RASD1, RND1, RND3, RNF114, RPL30, RPL41, RPN2, RPS6KB1, S100A8, S100A9, S100P, S1PR3, SARAF, SAT1, SCCPDH, SCRN1, SDC4, SDCBP, SEPHS2, SERINC1, SERINC5,
SERPINA3, SET, SETP4, SHISA5, SLC12A2, SLC39A6, SLC7A11, SMARCD2, SOX4, SPPL2A, SQSTM1, SRP54, SRXN1, STAT1, STAU1, TAF7, TALDO1, TAP1, TAX1BP3, TBC1D9, TFAP2C, TFRC, TGFBI, TKT, TM9SF2,
TMED10, TMSB4X, TNFRSF21, TOP1, TOP2B, TRIM16, TRIM37, TSG101, TTC3, TUBA1A, TUBB3, TUBB4B, TUFT1, TXNIP, TXNRD1, UBC, UBE2L6, UBE4A, UBXN4, UCP2, VAMP3, VAMP8, VCP, WAC-AS1, WARS1,
WSB2, WWP1, XPOT, XRCC5, YME1L1, YTHDF1, YWHAB, YWHAE, YWHAZ, ZDHHC7, ZFP36L2, ZNF217, ZNFX1
